# Mapping Allelome Tissue-Specific Allelic GSE75957 3

Organism: Mus musculus
Source: Enrichr library RNAseq Automatic GEO Signatures Mouse
Set type: genes differentially expressed between conditions of a GEO RNA-seq study

Up-regulated or higher (250):
1700034J05Rik Actb Adarb2 Add2 Ahctf1 Ahcy Alms1 Anapc15-ps Apaf1 Rad54l B130006D01Rik B230307C23Rik B3galt2 Bard1 Bbln Birc5 Birc6 Bola2 Brip1 Bub1b Bzw2 Ccdc107 Ccdc7b Ccne1 Cd59b
Cdc45 Cdc6 Cdca2 Cdk12 Ceacam9 Cenpe Cenpf Cenpi Cep162 Chaf1b Cldn3 Clspn Cmah Col10a1 Coprs Cox5b Creb5 Ctse Ddx18 Ddx39a Diaph3 Dpysl2 Dut Epb42 Eprs1
Esco2 Fancm Fat4 Fen1 Fkbp4 Ftsj3 G530012D18Rik Gbp2b Gjb5 Gm10039 Cycs Gm10163 Gm10240 Gm11653 Gm12254 Gm13370 Gm13608 Gm14296 Gm14305 Gm14434 Gm14586 Gm15530 Gm15603 Gm15772 Gm15916
Gm18422 Gm21769 Gm26920 Gm27006 Gm4034 Gm43096 Gm4366 Gm6136 Gm7206 Gm9531 Gpr171 Grap2 Grwd1 Gsr H1f1 H1f2 H1f3 H1f4 H1f5 H1f6 H2ac10 H2ac12 H2ac13 H2ac15 H2ac18
H2ac19 H2ac20 H2ac22 H2ac25 H2ac4 H2bc13 H2bc6 H3c1 H3c10 H3c11 H3c13 H3c15 H3c2 H3c3 H3c4 H3c8 H4c12 H4c14 H4c16 H4c17 H4c4 H4c6 H4c8 Hba-x Hbb-bh1
Heatr1 Hells Herc1 HIST1H2AP Hmcn1 Hmmr Hspa8 Hspb1 Kcnab1 Kel Kif11 Kif14 Kif15 Kif18a Kif20b Kif2c Kif4 Klhdc4 Klhl11 Klhl32 Knl1 Kntc1 Lcor Ldoc1 Lmx1a
Lrp2 Lrpprc Lrrtm2 Mcm10 Mcm2 Mcm6 Mdn1 Mki67 Mms22l Mrpl20 Mrpl52 Mrto4 Msh6 Mtrnr2l7 Nasp Ncapg2 Nek2 Nip7 Nop16 Nop2 Nop56 Nphs1 Npm1 Nucks1 Nuf2
Nup133 Nup85 Nup98 Omg P2ry14 Pah Pals2 Pclaf Pdzrn3 Phlda2 Pif1 Pkhd1l1 Plekhh2 Pmf1 Pola1 Pole Polq Polr1b Polr2l Prc1 Prdx2 Prmt3 Prokr1 Prtg Pspc1
Ran Rbm15 Rc3h2 Rhd Rhox4d Rpf2 Rpl10a Rpl36a-ps3 Rpl5 Rpl7a Rps12-ps4 Rpsa Rrp15 Sass6 Shcbp1 Shmt1 Slc4a1 Slfn14 Spdl1 Spta1 Srbd1 Tbl3 Tent5c Thada Thop1
Ticrr Timm23 Tmcc2 Top2a Tpm3-rs7 Tpx2 Traip Trim10 Trip13 Tyms Ube2s Ube3a Uqcr11 Urb2 Utp14b Utp18 Utp20 Blm Wasf3 Wdhd1 Wdr12 Wdr18 Xpo5 Zfp267 Znrd2

Down-regulated or lower (250):
Cyp2s1 Dab1 Slc4a11 Rybp Serpina3n Mrpl23-ps1 Ano7 Sarm1 Gdpd3 Oas1b Dtx3 Tcn2 Cttnbp2nl Natd1 Pfkfb3 Rnasek Pcca Cited2 Pls1 Fmod Lepr mt-Cytb Rps27rt Taf15 Serpine2
Klk6 6430571L13Rik Syp AW549877 Dennd4a Aloxe3 Aifm2 Cd63 Rps12-ps9 Csf1r Snap91 Oas1a Apcdd1 Gca Ext2 Itm2a Angptl4 H2bc24 Bcl2l2 Ndrg1 Galnt16 H2-T11-ps Atg14 Adss1 Gm9847
Esrp1 Gm12791 Aplp2 S100a11 Ddrgk1 Sec24c Prelp Sparcl1 Prr5l Gm2420 Tlcd5 Fxyd6 Ace2 Nek9 Appl2 Ntn4 Gm12191 Enpp2 Kctd12 Lmod1 Cpeb1 Slc35e3 Syt8 Morf4l1 Jrkl
Mylip Gm13736 Npnt Rsrp1 Naglu Prpf38b Slc31a1 Parn Cyyr1 Tmed10 Ehd4 Fam98a Pnpla3 Slc45a3 Depp1 Slc13a4 Kctd15 Pls3 A2m Shisa5 Rpl31-ps8 RP23-313J14.7 Arnt2 Srr Rnd2
Hsd17b11 Zscan4e Mrps6 Cirsr Tsga10 Zscan4f Rpl39-ps1 A530016L24Rik Tgfb2 Tpt1-ps5 Capns1 Hmg20a Mfn1 Gmfg-ps Rpl15-ps6 Cipc H2-T10 Naga Itpk1 Man2b2 Leng8 Tef Etfa Eif1 Smim5
Rpl15-ps3 Ddi2 Ubtd1 Tmem106a Slc11a2 Sik3 Abhd6 BC067074 Slc35f5 Ids Manbal Zim1 Btbd3 Gm27179 Timp3 Mapre2 Zbtb8b Gm10241 Arsa Ankrd12 BC023829 Tpt1-ps3 Arhgap26 Gng12 Bkgd
Ube4a Il2rg Cyp2d22 Slc40a1 Elac1 Plin4 Ubb-ps Otop1 Bmper Cts6 Marchf9 Slc1a1 Phyhipl Gm14388 Tmed9 Trarg1 Tmem254 Ccpg1 Gm12481 Amot Mtus1 Otulinl Gcgr Arhgap44 Thy1
B3galt5 Asb13 Fndc7 Gm12178 Gm44911 St3gal1 Psapl1 Gm6641 Rab18 Pea15a Dusp3 Bhlhe40 Tmcc3 H2-T25 Gm6316 Gm15195 Galnt6 Pld3 Tmem86a Gm15427 Ca4 Ctsq Gpr50 Erlec1 Slc13a2
Gm16363 Bend7 Cops6 Atp6v0c Gm10273 Ankrd35 H2-D1 Gm4045 Gm7862 Afap1l1 Ackr3 Agt Gm8615 Adamts4 Susd6 Pdcd5-ps Bhlha15 Ip6k2 Tead4 Sparc Rin2 Pgap6 Gpr137b Dynlt1a Pex11a
Cnep1r1 Dab2 Ralgps1 Tmbim6 Ppp3r1 Gm10108 Gm10263 Gm6356 Mfge8 Stra6 Qdpr Hoxc13 Hs3st1 Mnmip1 Clic5 Fuca2 Gja1 Slc7a2 Glmp Tmem59 Palm3 Crlf1 Sgk2 Uba52rt Tsku

Study: GSE75957
